Myc myc +/- vs. WT mouse GSE55272 sample 1827
Mus musculus, Enrichr library Gene Perturbations from GEO

Study: GSE55272
Set type: genes differentially expressed after knockdown, knockout, mutation or overexpression of the named gene
Resource: http://www.ncbi.nlm.nih.gov/geo/

Up-regulated or higher (339):
Gapt, Hao2, Sult2a8, Igkv9-120, Sprr2a2, Rgs13, Txndc2, Mup6, Slc12a3, Mal2, Mup3, Phf7, Defb43, H3c15, Trgv2, Ccn3, 4933402J07Rik, Arhgap20, Tdo2, BC051142, Cyp2j13, Khdc1a, Klra19, Pmis2, 1700018B24Rik,
Chst4, Wfdc15b, Smcp, 1700031M16Rik, Clgn, Klk1b7-ps, 1700034E13Rik, Ccl17, Ugt3a2, Spint3, Spem2, Odf1, Tex48, Actg2, Wdr19, Slc2a5, Spata4, Prss58, Timd4, Cltrn, Pamr1, Slc27a2, Acaca, Stard6, Gsta5,
Dnajb13, Hyal5, Fcna, Clec2m, Klk1b8, Cyp2a5, Aldob, Spmap2l, Ptgs2, Sycp3, Prm1, 1700009N14Rik, Acmsd, Ly6d, Elovl3, Spata19, Gapdhs, Ptger3, 1700019M22Rik, Retnlg, Mael, Ccdc152, Defb23, Marchf10, Or52ac1,
Trgv1, Prss39, Jchain, Nt5c1b, Defb22, Retnla, Mup2, LOC100048884, 2810408A11Rik, Ccl24, Garin1a, Defb28, Sfrp4, Ly6f, Iqcf3, Abcb5, Tex55, Me1, Defb1, Zwilch, Gm5627, Akap19, Acss2, Acta1, Cdrt4,
Gsg1, Cyp4a32, Cd209d, Crisp4, Ear10, C6, Hr, Spink1, Mup7, Nsdhl, Cwh43, Peg10, Nup50l, Akr1c21, Ct55, Ldhc, Hgd, Lyz1, Odam, Cbr2, Glyat, Kcnk3, Hmgb4, Dbil5, Prr30,
Gk2, LOC433053, Cubn, Cyp2c37, Wfdc16, Scgb1a1, Cyp4a12b, Cyp3a11, Cyp2j5, Fgf13, Ms4a8a, Folh1, Cyp4a14, Pah, Unc119, Wfdc6a, Pabpc2, Spmip4, Spink8, Cst8, Sofu1, Kap, Cd79a, 2610318N02Rik, Orm1,
Trat1, Cyp4a31, Tacstd2, D630029K05Rik, Akr1b7, Gbp2b, Cyp17a1, Slc7a13, Serpine1, Tslp, Ugt2b34, Ccdc54, Ddi1, Ifitm6, Wfdc10, Ugt3a1, Pcp4, Dmrt2, Trgv4, Cnn1, Cyp2c23, Dnajc5g, Tmem255a, Rnase2a, G6pc1,
Cyp2d12, Tnp2, Lect2, Adam5, Bsph2, Cby2, Adam3, Slc13a1, Serpina1b, Cxcr6, Defb2, Hephl1, Cyp4a10, Gabrq, Akap3, Prss55, Lcn12, Sprr1a, Cyp2c67, Xkrx, Spata3, Mogat2, Tmsb15a, Ugt2b1, Serpina1c,
Ttr, Sptssb, Gprin3, Acnat2, Spz1, 1700129C05Rik, Sly, Cyp2c29, Scd2, Allc, Scg3, Tuba1a, Cyp1a2, Dnajc5b, 4930571K23Rik, Klra5, Ceacam10, Cabs1, Defb42, Fhl4, Defb37, Atp10b, Cyp2c50, Slc22a8, Crisp1,
Tmco2, Acrv1, Adam7, Ifi44, Slc5a12, Npy, Defb26, Mup1, Vnn1, Cr2, Mep1a, Ugt2b36, Sorl1, Abcc2, Keg1, Mela, Spem1, Pate2, Slc6a19, Cd209g, 4933411K16Rik, Rpl39l, Ubqlnl, BC048679, Sprr2a1,
Acsm2, Plaat5, Miox, Garin5b, Adam32, Lelp1, Igkv8-30, Oxtr, Pla2g2d, Ces5a, Atp8b3, Defb38, Spink10, Sstr4, Lrrc19, Cyp2b10, Mest, Adgrf4, Pilra, Slc22a28, Smpx, Oaz3, Slc15a5, Akap4, Tnp1,
Acbd7, Ptgfr, Igkv6-15, Mgl2, Garin2, Gys2, Gbp5, Pgk2, Mup4, Defb40, Ms4a20, Slc34a1, Spink11, Oxct2a, Mtarc1, Asb17, Defb39, LOC637260, Upk1a, Ifit3, Aldh1a7, Prss59, Nkd1, Klra2, Glb1l3,
Cyp3a44, Cabyr, Wfdc9, Anxa13, Psca, Mmp9, Serpina1f, Cyp4a12a, Gm5424, Trgv6, Klk1, Rnase12, Meig1, Pmepa1, Paqr9, Cldn8, Dkkl1, Gm7609, Wfdc13, Dnase1, Defb11, Fcer2a, Iglc3, Rnase9, Dynlt2a3,
Fabp9, Fcrl2, Elovl6, Eppin, Crisp2, Acly, Nat8f7, Stpg3, Tex50, Ear12, Mup20, 1700013G24Rik, Bend6, Tlcd2

Down-regulated or lower (261):
Acot5, Acsbg1, Adam12, Adam8, Adcy8, Adgre1, Adgrg2, AF251705, Agr3, Ahsp, Ak7, Angpt1, Ano5, Aoc1, Dao, Apobec1, Arxes2, Atf3, Atp6v0d2, Atp8b4, B4galnt2, Bbox1, Bex1, C630004L07Rik, Cadm1, Calca,
Calm5, Calml3, Capsl, Ccdc198, Ccl21f, Ccl28, Ccl3, Ccl5, Ccna2, Ccr7, Cd180, Cd200l1, Cd72, Cd83, Cd84, Cd8b1, Cdh16, Cdhr3, Cdhr5, Cdk1, Celsr1, Ces1f, Cfap144, Cfap44, Cfap54,
Cfap61, Cfap65, Cfap77, Cfap95, Cfi, Chad, Chdh, Chil3, Chl1, Cimip2c, Cldn2, Clec12a, Clec4a2, Clec4b1, Clec7a, Clic6, Clxn, Cpe, Crabp1, Cst7, Ctsk, Cxcl14, Cxcr2, D630039A03Rik, Dbpht2,
Dcdc2a, Dnah12, Dnah5, Dnah6, Dnah9, Dnai3, Dnaja4, Dnali1, Dpep2, Drc12, Dscc1, Dynlrb2, Eddm13, Efcab10, Elf3, Elmod1, Enkur, Eno4, Epcam, Fam216b, Fam81a, Fat3, Fcgr1, Fcgr4, Fermt1,
Fgfr4, Fndc7, G530011O06Rik, Gdf3, Gjb3, Gm3579, Gm5150, Gm5859, Gm9927, Gpnmb, Gpr31b, Gpr65, Greb1, Gria1, Gstm7, Gzmb, Gzmk, Hexb, Hnf1b, Hpgds, Htr2b, Hydin, Ifi27l2a, Ifnl3, Igf2bp2,
Igh-VX24, Ighg3, Ighv3-6, Igk-V1, Igkv4-55, Igkv5-43, Igkv6-20, Igkv8-19, Il2rb, Il33, Itgax, Iyd, Kcnj2, Kcnk1, Kcnmb1, Klk1b24, Klk5, Klrc1, Krr1, Lair1, Lce3a, Lcn2, Lilrb4a, Lilrb4b, Lipa,
LOC100038947, Lrrc74b, Mc5r, Mcoln3, Mfap4, Milr1, Mmd2, Mmp12, Mmp7, Mmp8, Mmrn1, Mpeg1, Ms4a4b, Ms4a7, Mt3, Myo15b, Myo1e, Myot, Nceh1, Nkg7, Nme5, Nme9, Myc, Npl, Nrcam,
Nt5e, Nxf3, Nxpe5, Or2y12, Or5v1b, P2ry10b, Pcp4l1, Pierce1, Pipox, Pkhd1, Plet1, Ppargc1a, Ppil6, Ppp1r1b, Prg4, Ptx3, Rab7b, Rgs1, Rgs2, Rnf128, Rsph4a, S100a9, Saa1, Saa2, Saa3,
Sall1, Scgb1c1, Sectm1b, Sel1l3, Sertad4b, Spp1, Slc26a3, Slc30a2, Slc37a2, Slc44a4, Slc6a20a, Lat2, Slc7a9, Slc9a3, Snhg17, Snora16a, Snora24, Snora31, Snora34, Snora44, Snora61, Snora73a, Snora74a, Snord116, Snord118,
Snord15b, Snord33, Snord35b, Snord49a, Snord49b, Snord52, Snord68, Snord73b, Snord85, Sntn, Sorcs2, Spag11b, Srd5a2, Stap1, Stmn1, Stoml3, Sult1c2, Susd4, Syt10, Tasl2, Terc, Timp1, Tlr1, Tlr13, Tlr8,
Tm4sf19, Tmem212, Tnfrsf11a, Tpx2, Trem2, Tst, Vil1, Wnk2, Zdbf2, Zranb3
